Organism: Homo sapiens
Source: Enrichr library LINCS L1000 Chem Pert
Set type: genes differentially expressed after treatment with a drug or compound
Resource: https://clue.io/

Up-regulated or higher (82):
- ABCA4 (ATP binding cassette subfamily A member 4)
- ADCY2 (adenylate cyclase 2)
- ADD3 (adducin 3)
- ADH5 (alcohol dehydrogenase 5 (class III), chi polypeptide)
- ANP32A (acidic nuclear phosphoprotein 32 family member A)
- APOE (apolipoprotein E)
- ARHGEF3 (Rho guanine nucleotide exchange factor 3)
- ARID5A (AT-rich interaction domain 5A)
- ASRGL1 (asparaginase and isoaspartyl peptidase 1)
- ATP11A (ATPase phospholipid transporting 11A)
- ATP1A1 (ATPase Na+/K+ transporting subunit alpha 1)
- ATXN7L1 (ataxin 7 like 1)
- C2CD5 (C2 calcium dependent domain containing 5)
- C5 (complement C5)
- CA4 (carbonic anhydrase 4)
- CBLL1 (Cbl proto-oncogene like 1)
- CCL25 (C-C motif chemokine ligand 25)
- CD33 (CD33 molecule)
- CDHR1 (cadherin related family member 1)
- CEP76 (centrosomal protein 76)
- CHD1L (chromodomain helicase DNA binding protein 1 like)
- CLCNKB (chloride voltage-gated channel Kb)
- COL8A2 (collagen type VIII alpha 2 chain)
- CPA4 (carboxypeptidase A4)
- CPD (carboxypeptidase D)
- CTF1 (cardiotrophin 1)
- CYP2W1 (cytochrome P450 family 2 subfamily W member 1)
- DBH (dopamine beta-hydroxylase)
- DCAF10 (DDB1 and CUL4 associated factor 10)
- DMWD (DM1 locus, WD repeat containing)
- DRD2 (dopamine receptor D2)
- DSE (dermatan sulfate epimerase)
- DYNC2LI1 (dynein cytoplasmic 2 light intermediate chain 1)
- ELMO3 (engulfment and cell motility 3)
- EPOR (erythropoietin receptor)
- ERLIN1 (ER lipid raft associated 1)
- FAM13B (family with sequence similarity 13 member B)
- FBXL12 (F-box and leucine rich repeat protein 12)
- FBXO9 (F-box protein 9)
- FOXRED2 (FAD dependent oxidoreductase domain containing 2)
- GATA3 (GATA binding protein 3)
- GDI2 (GDP dissociation inhibitor 2)
- GPD2 (glycerol-3-phosphate dehydrogenase 2)
- GREM2 (gremlin 2, DAN family BMP antagonist)
- GRID2 (glutamate ionotropic receptor delta type subunit 2)
- GTPBP1 (GTP binding protein 1)
- GTSE1 (G2 and S-phase expressed 1)
- GYS1 (glycogen synthase 1)
- GZMA (granzyme A)
- HACD3 (3-hydroxyacyl-CoA dehydratase 3)
- HDAC6 (histone deacetylase 6)
- HK1 (hexokinase 1)
- IGFBP1 (insulin like growth factor binding protein 1)
- ITFG2 (integrin alpha FG-GAP repeat containing 2)
- JADE2 (jade family PHD finger 2)
- JUN (Jun proto-oncogene, AP-1 transcription factor subunit)
- KIAA0753 (KIAA0753)
- KIF2C (kinesin family member 2C)
- KIF5C (kinesin family member 5C)
- MNAT1 (MNAT1 component of CDK activating kinase)
- NEUROG3 (neurogenin 3)
- NUBP2 (NUBP iron-sulfur cluster assembly factor 2, cytosolic)
- OR1D2 (olfactory receptor family 1 subfamily D member 2)
- OXSR1 (oxidative stress responsive kinase 1)
- PAX4 (paired box 4)
- PLCE1 (phospholipase C epsilon 1)
- PLK1 (polo like kinase 1)
- PODNL1 (podocan like 1)
- PRAMEF10 (PRAME family member 10)
- PTK2B (protein tyrosine kinase 2 beta)
- PYGL (glycogen phosphorylase L)
- RBM15B (RNA binding motif protein 15B)
- RHO (rhodopsin)
- SMNDC1 (survival motor neuron domain containing 1)
- SNCA (synuclein alpha)
- TMX1 (thioredoxin related transmembrane protein 1)
- TRIM13 (tripartite motif containing 13)
- UBQLN2 (ubiquilin 2)
- UNC93B1 (unc-93B1 regulator of TLR signaling)
- VAPB (VAMP associated protein B and C)
- WIPI1 (WD repeat domain, phosphoinositide interacting 1)
- ZC3H7B (zinc finger CCCH-type containing 7B)

Down-regulated or lower (67):
ADAM17 ADAR ALDOA ALOX5AP APPBP2 ARID5B ARMH3 ASB8 ASGR1 BABAM2 BIN3-IT1 C6orf62 CACNA1I CACNB1 CADM4 CBX8 CD8B CDK10 CEP135 CFLAR CHIC2 CLEC1B CMA1 CNIH1 COPZ1
CREBL2 CRYBB1 CUL4B CYFIP2 DBR1 DNAJC1 EML3 FAM182B FLAD1 FRMD4A GMDS GNPAT GPR88 HLA-DMA HLA-DRB6 HROB ID4 IKZF4 IQGAP1 ITIH4 JMJD7 LINC01565 LYRM1 MAPKAPK2 MYO10
NGRN NUS1P3 PLEKHJ1 PLSCR1 PPP1R12B PSMD9 PUM2 RECK RGS2 RSRP1 SPRED2 SUB1 TP53BP1 TSKU TUBB6 YRDC ZDHHC6

Gene list: CPC006 HA1E 6H-ro 28-1675 ?-160.0
